Organism: Homo sapiens
Source: Enrichr library LINCS L1000 Chem Pert
Set type: genes differentially expressed after treatment with a drug or compound
Resource: https://clue.io/

Up-regulated or higher (22):
WASHC3 ECEL1 TBC1D1 NUDT21 FGA UBR7 ENPP1 ARHGAP12 NRIP3 CTSL CDC14B TMEM230 SYTL2 MPZL1 ABI2 LIMCH1 CXCR4 HLA-DRA CDK10 RB1 CD3E ZNF821

Down-regulated or lower (16):
- CACNB1 (calcium voltage-gated channel auxiliary subunit beta 1)
- CALM1 (calmodulin 1)
- CALU (calumenin)
- CCL11 (C-C motif chemokine ligand 11)
- CD47 (CD47 molecule)
- CRTC1 (CREB regulated transcription coactivator 1)
- FEV (FEV transcription factor, ETS family member)
- FMO2 (flavin containing dimethylaniline monoxygenase 2)
- GNL3L (G protein nucleolar 3 like)
- H2AZ2 (H2A.Z variant histone 2)
- HLF (HLF transcription factor, PAR bZIP family member)
- HLTF (helicase like transcription factor)
- NALF2 (NALCN channel auxiliary factor 2)
- PPP1R17 (protein phosphatase 1 regulatory subunit 17)
- TP53BP1 (tumor protein p53 binding protein 1)
- UBR5 (ubiquitin protein ligase E3 component n-recognin 5)

Gene list: CPC006 HA1E 24H-minoxidil-10.0
